# ERBB2 knockdown 96h HA1E

Organism: Homo sapiens
Source: Enrichr library L1000 Kinase and GPCR Perturbations
Set type: genes differentially expressed after knockdown, knockout, mutation or overexpression of the named gene
Resource: https://clue.io/

Up-regulated or higher (300):
TBX19, DNAJA4, VWA7, SACK1E, OR2B6, MYCNOS, SLC6A11, TMED7, SLC52A1, VAX2, PPAN, MLL4, CEP152, GRM8, SORBS2, SLC6A2, OTOF, SLC18A3, KCNJ9, AFF3, L3MBTL1, DRD4, MTNR1B, URB1, MROH9,
SUGP1, TBC1D2B, BTG4, CACNA1B, FOLR2, SPTLC3, ZNF639, PAK5, CCDC33, MRM3, LMTK2, ASMT, TLE6, AMELX, RPL27, APC, TXNRD3, PACC1, FOXD3, CHRNB3, C19orf73, HYDIN, ETV6, TRBC2, PATZ1,
CCDC30, POLG, MCF2, PIGB, GADD45GIP1, PSPN, TLX2, GRTP1, PPARG, PCDHGA9, SLC25A42, WNT1, TRAV8-3, SDK2, MAPK11, BTBD7, CFAP46, DLGAP1, AGR2, ZNF84, RPS2P45, TNP2, FGF18, SLC15A1, DKFZP547G183,
TREH, ELAC1, CPLX2, OXCT2, SPACA1, GMEB2, SSTR5, BTN2A3P, LY6G6E, CSTA, SCIN, RPE65, ARHGDIG, VIM, LINC00588, EPB41L4A-DT, GABRQ, CHST10, EPHA5, LGI2, DNAH17, CNGB1, MYH15, ADGRE3, CADM3,
TTLL5, ZNF234, MFAP3L, CCN1, RAB3GAP1, CPA1, BCO1, EXOSC1, CDK5R1, ECE2, CROCCP3, LCMT2, CR1, STAMBPL1, C1orf35, GHSR, RAD21L1, KPLCE, OTUD7B, COQ8B, LOC730227, AFG2B, NKRF, PRKAA2, MAST2,
NPR1, VEZT, ATF7IP, TBC1D30, FZD7, CRACDL, RPS3A, SNX29, CAPN10, FOXL1, GFRA2, MSH4, PHF3, MUSK, EDA, FAM53C, KCNAB3, AVPR1A, LMO1, PTPN12, TBL1Y, DNAH2, CHRNA6, APC2, RAI1,
IFNA6, CFAP43, OR2J2, ZNF221, MTAP, GPR75, NOP14-AS1, USP22, GDNF, SAA3P, CFAP74, ZNF696, PRR34, ARSD, RBMS2, BAZ2B, RUFY3, LOC647070, SOX30, AVPR2, LOC400084, HES2, DTNB, INSL6, P2RX3,
SEMA4F, ARHGAP35, SIGLEC8, ZPR1P1, CDK5RAP1, ADAM3A, PRDM16, KIT, SLC12A4, PPIAL4A, CENPA, CAMK2B, PPY2P, SNRNP200, PSG1, MFAP1, KLF17P1, TEP1, PRDM10, CDK13, DCAKD, MAPK4, HEXA-AS1, OR7E19P, KRT37,
BMP4, RPS19, SMCHD1, GARNL3, NME7, TRPC3, IQCH, KCNJ14, CRYBA1, KCNC4, ZSCAN2, CATSPERB, MGAT5, MTHFR, ADAMTS20, RAP1GAP, CCDC57, AZGP1P1, KIF24, DDR1-DT, PAX3, ERC2-IT1, H4C7, CNTN6, FOXE3,
SLC6A20, MYT1, POU2F2, TEX12, TBX1, CNOT4, NEU2, ZNF440, TMEM212, CYP2A7P1, DHX16, SLITRK2, IFNA8, ADGB, BORCS8, WNT8B, S100A5, SHC3, TOX3, RIMS2, OR7C1, LPAL2, ZFR2, LOC100294145, TRIM46,
APAF1, MAGEB3, TLL2, XYLB, NLE1, OR2W1, QTGAL, SYT5, THRA, ANKRD36BP2, ZNF287, NCLN, TMEM238L, KIAA1654, TSC2, F2RL3, PFDN6, CCDC40, PCNX2, LARS2, ADAM22, CDIP1, SCNN1G, SLC26A1, PCDHA10,
C22orf31, RND3, WDR25, TNPO2, ZC3H7B, MYO7B, CACNA1G, PLEKHH3, DNAJC28, PAX2, SPTLC2, TSGA10, HNF1A, DHDDS, RBBP9, EVI5, KIR3DX1, POU6F1, ZCCHC4, IFNA2, FNDC11, HOXD12, MAGEB4, BTF3P11, KRT19P2

Down-regulated or lower (300):
AAAS, ABCD4, ACADS, ACADVL, ACO2, ACOT13, ACRV1, ADAM15, ADARB1, AGFG2, AKAP7, ALLC, AMOT, ANXA7, API5, APOOL, APTX, AQP6, ARHGAP28, ARHGEF16, ARL2BP, ATAD3A, ATMIN, ATOSB, ATP6V1D,
B4GALNT1, BMP8B, BUB1, C11orf58, C14orf93, C1orf159, C2CD5, CACTIN, CALCOCO1, CALCR, CALR, CASKIN2, CCDC25, CCL16, CCSER2, CD44, CD58, CDC25C, CDK2, CFAP410, CGGBP1, CHMP2B, CHPF, CHRD, CHRNE,
CIZ1, CLNS1A, CMAHP, COG4, COPB2, CPNE7, CREB3, CST8, CTF1, CTNNA1, CUL7, CYLD, DAPK2, DCAF11, DCAF8, DDX19A, DGCR11, DKFZP434A062, DLEU1, DMTN, DNAJB12, DNAJC16, DNASE2B, DNM1L, DNPH1,
DOCK10, DOLPP1, DPH2, EFNA3, EHHADH, EIF3J, ELL2, ELP4, ENG, EPB41, EPM2A, EPYC, ERBB2, ERP44, ETAA1, EXO1, EYA3, FAM76A, FASLG, FGF16, FGF3, FH, FMO6P, FSTL1, GABRG3,
GART, GCAT, GCGR, GFM1, GJA4, GLP1R, GLUD2, GNAI3, GOLGA1, GP2, GPR4, GRIN2B, GSN-AS1, H3-3B, HAUS5, HCN2, HDC, HECTD3, HERC3, HFE, HNRNPDL, HSD17B8, HTR1D, IDS, IKBKG,
IL10, IL17RC, IL1RAPL2, INTS3, INTS6, IQSEC2, ITGB5, KCNA3, KCNMA1, KCNMB2, KCNQ1DN, KIF20B, KIR3DL3, KRTAP5-9, KSR1, LAX1, LGALS13, LIG3, LMCD1, LOC100506571, LOC729164, MADD, MAPK13, MBTPS2, MCM3,
MCM9, MCPH1, MED8, MEP1B, MINAR1, MLH1, MOGAT2, MOS, MSC, MTO1, MTSS2, MUL1, MYNN, N4BP2L1, NAGLU, NARS2, NEK1, NENF, NKX3-1, NMRK2, NOX3, NPDC1, NRL, NSFL1C, NUDT13,
NUDT21, NUP160, NUP93, OARD1, OGFOD1, ONECUT1, ONECUT2, OPA1, OR1E1, OR1G1, OR3A2, OSBP2, PAIP1, PBLD, PCNA, PCSK7, PDHA1, PDXDC1, PEG10, PEX16, PHF8, PIGO, PKNOX2, PKP3, PLOD3,
PNPLA2, POLR2C, POP1, PPARD, PPIC, PPP2R5A, PREP, PREX2, PRODH2, PRR16, PRX, PSMA5, PSMC2, PSMD11, PSMD2, PTGDR, PTPRJ, PYHIN1, RAB2A, RABL3, RAD1, RAD51B, RANBP10, RECQL4, RHO,
RNPS1, RPS6KB2, RRAGA, RRP8, RXRB, SEMA4G, SHBG, SIRT5, SLC13A4, SLC18A1, SLC22A11, SLC22A14, SLC2A4, SLC30A5, SLC39A2, SLC39A9, SLC44A1, SLC4A1, SLC5A1, SLC5A2, SLC67A1, SLC6A13, SLC9A5, SMOX, SMPD1,
SNCG, SP2, SPINT3, SPRYD7, SRSF2, SRSF7, STAG1, STAT5A, STEEP1, STK11, STX17, SUCLG2, SYN3, SYPL1, TAFAZZIN, TAGLN, TAL1, TBXAS1, TCP11L1, TMCO1, TMEM214, TOP3A, TOX4, TP53I11, TRAFD1,
TRIM10, TRIM17, TRIP10, TRPV5, TSC22D4, TSG101, TSPAN4, TSPO2, TSPY1, TSSC4, TTC33, TUBA8, UBE2A, ULBP1, UNC93B1, VIPAS39, VSIG10, WHR1, YY2, ZMIZ1, ZNF197, ZNF208, ZNF236, ZNF550, ZNF76
